# CPC014 VCAP 6H-s1172-10.0

Organism: Homo sapiens
Source: Enrichr library LINCS L1000 Chem Pert
Set type: genes differentially expressed after treatment with a drug or compound
Resource: https://clue.io/

Up-regulated or higher (10):
MTMR7 ASCL1 SPP1 SYK AURKA SORBS3 XBP1 CDK1 NOTCH1 TDRD3

Down-regulated or lower (12):
ARHGAP25 ASPN DDX19A DLEC1 EGFR HMBS KLF9 MYL9 NOX1 OXCT1 PNLIPRP2 STAT5B
